Organism: Homo sapiens
Source: Enrichr library LINCS L1000 Chem Pert
Set type: genes differentially expressed after treatment with a drug or compound
Resource: https://clue.io/

Up-regulated or higher (67):
HLF, FOXC2, MARS1, ERAP1, MSX1, HOXD11, PSMB10, GULP1, EAF2, DYNC1LI2, CALU, NOX4, P4HA2, PTK2B, FFAR2, CASP1, UBQLN2, CAPZA2, ANO1, HFE, TM2D3, CNTNAP2, DICER1, DNAI2, LMX1B,
HADHA, HEBP1, DYRK2, MAGI2, TAF1A, CNOT6, OGT, RAD50, ATG9A, LSM14A, IGHM, HLA-DRB4, APOBR, ANO2, TAOK2, PNP, CD163, AKAP13, HSPA13, BSPRY, CEP104, APOE, FRS2, ODR4, GOSR1,
CGGBP1, CA6, KLHL26, FAM149B1, DPYSL3, OASL, ASPN, GAPDH, AIMP1, ARPC2, SH3BP5, HLTF, ADGRE5, POLR3G, CREB3L1, MELK, C1orf54

Down-regulated or lower (71):
- ADH5 (alcohol dehydrogenase 5 (class III), chi polypeptide)
- AKT1 (AKT serine/threonine kinase 1)
- ALDH6A1 (aldehyde dehydrogenase 6 family member A1)
- ARHGAP33 (Rho GTPase activating protein 33)
- ARMH3 (armadillo like helical domain containing 3)
- ASS1 (argininosuccinate synthase 1)
- ATF4 (activating transcription factor 4)
- AURKA (aurora kinase A)
- AXIN1 (axin 1)
- BECN1 (beclin 1)
- BID (BH3 interacting domain death agonist)
- BUB1 (BUB1 mitotic checkpoint serine/threonine kinase)
- C14orf93 (chromosome 14 open reading frame 93)
- CACNA1A (calcium voltage-gated channel subunit alpha1 A)
- CALM1 (calmodulin 1)
- CCL18 (C-C motif chemokine ligand 18)
- CCNC (cyclin C)
- CD27 (CD27 molecule)
- CDKN2D (cyclin dependent kinase inhibitor 2D)
- CHD8 (chromodomain helicase DNA binding protein 8)
- CHEK1 (checkpoint kinase 1)
- CHI3L1 (chitinase 3 like 1)
- CHML (CHM like Rab escort protein)
- CLUL1 (clusterin like 1)
- CSGALNACT2 (chondroitin sulfate N-acetylgalactosaminyltransferase 2)
- DHX9 (DExH-box helicase 9)
- DNAH3 (dynein axonemal heavy chain 3)
- DUSP3 (dual specificity phosphatase 3)
- ELAVL4 (ELAV like RNA binding protein 4)
- EPS8L2 (EPS8 signaling adaptor L2)
- ERAL1 (Era like 12S mitochondrial rRNA chaperone 1)
- FAM131B (family with sequence similarity 131 member B)
- G3BP2 (G3BP stress granule assembly factor 2)
- GADD45B (growth arrest and DNA damage inducible beta)
- GIPC1 (GIPC PDZ domain containing family member 1)
- GJD2 (gap junction protein delta 2)
- GM2A (ganglioside GM2 activator)
- HAT1 (histone acetyltransferase 1)
- HBB (hemoglobin subunit beta)
- IDE (insulin degrading enzyme)
- IGFALS (insulin like growth factor binding protein acid labile subunit)
- IL22RA1 (interleukin 22 receptor subunit alpha 1)
- ITFG1 (integrin alpha FG-GAP repeat containing 1)
- KIFBP (kinesin family binding protein)
- KRIT1 (KRIT1 ankyrin repeat containing)
- MICOS10P1 (MICOS10 pseudogene 1)
- NFIB (nuclear factor I B)
- NOS2 (nitric oxide synthase 2)
- NOX1 (NADPH oxidase 1)
- PGM1 (phosphoglucomutase 1)
- PIGB (phosphatidylinositol glycan anchor biosynthesis class B)
- PLS3 (plastin 3)
- POLR3F (RNA polymerase III subunit F)
- PSMG1 (proteasome assembly chaperone 1)
- PTPN21 (protein tyrosine phosphatase non-receptor type 21)
- RASA1 (RAS p21 protein activator 1)
- RETREG2 (reticulophagy regulator family member 2)
- RRN3 (RNA polymerase I transcription factor RRN3)
- SATB1 (SATB homeobox 1)
- SLC17A2 (solute carrier family 17 member 2)
- SNAPC3 (small nuclear RNA activating complex polypeptide 3)
- TARBP1 (tRNA guanosine 2 -O-methyltransferase TARBP1)
- TDRD3 (tudor domain containing 3)
- TGFBR2 (transforming growth factor beta receptor 2)
- TIMELESS (timeless circadian regulator)
- TJP1 (tight junction protein 1)
- TOR1A (torsin family 1 member A)
- TRAM2 (translocation associated membrane protein 2)
- UFM1 (ubiquitin fold modifier 1)
- UGGT1 (UDP-glucose glycoprotein glucosyltransferase 1)
- ZNF132 (zinc finger protein 132)

Gene list: CPC013 A549 24H-BRD-K66254772-10.0
